NSUN2
Homo sapiens, CM4AI KOLF21J CRISPRi Gene Perturbation Atlas, Harmonizome

Up-regulated genes (215):
OSGIN1, EPB41, C2CD4A, VNN1, OCSTAMP, RCE1, PCDHGB2, MAGEC3, SPDYE9, RBMXL1, OR56A3, WFDC8, SRGAP2, FAM81B, CCN6, AICDA, DHRS9, C8orf90, CELA3A, KISS1R, GCGR, HSD17B3, LOC124906892, IL2RB, STAP1,
EDAR, PRTN3, CCDC8, LAG3, SLC22A11, UTS2R, TPBG, GPAT2, DNAJC5G, TICRR, TREX2, MUC5B, FBXO40, MYL6B, GALP, HSPB9, RRAD, ANGPTL8, PCDHAC2, SPDYE10, FRK, ROM1, HOXB5, C17orf58, FOXC2,
ABHD13, DDHD1, CIMAP1D, NFE2L2, C1orf162, WFDC13, PDCD1, NPIPB8, PCDHA2, LOC124906010, QDPR, ZNF503, CYP4F12, MARVELD1, MYOM2, LRRC73, ST3GAL5, BRF1, RASA4, KLK3, OIT3, NR1H4, RAB11FIP1, HSPB6, ST6GAL1,
DDX56, MYO1G, POLG, BMP3, OR2B6, CIDEA, KCNT1, SKAP2, TBPL2, GBP3, C13orf46, SPATA22, TUBB8, TRIM7, H2BK1, CLXN, TBC1D3L, GUCY2F, GUCY2D, ITIH2, NUTM2D, AIMP2, KRTAP2-3, MS4A6E, OTOF,
HRG, PCDHGA12, ACTR3C, FAM181B, PRELP, UTP18, RAB7B, CD226, PNLIPRP1, EFNA1, BTBD18, WDFY4, PPP1R27, KLRK1, DEFB109B, CCDC38, SLC4A1, TYR, TLDC2, RIIAD1, SIGLEC15, NOL4L, C8orf74, CCR3, CATIP,
CDH22, PRRT4, IL19, SEMG1, OR10A2, BTG4, CYP4Z1, C9orf152, GARIN6, ABCG5, SLC38A3, OLAH, SYCP2, ADRA1B, NT5C1B, SMPX, IGFL4, MYO1D, DDN, BDKRB2, ZC3H11B, FOXA1, SLC5A8, SLC25A31, LTA,
FNDC1, CD38, TG, ADH1A, FNDC8, NKAIN4, RBBP8NL, TMEM225B, TTC24, TSPAN9, DERPC, VPREB3, GPR65, MGAM2, TBC1D22A, SIGLEC16, CD6, BLNK, MORC1, CASP4, PGGT1B, SH2D1B, MAJIN, CHADL, GPR137C,
PLCH2, GRAPL, RNASE9, TAT, DCAF12L2, CA7, VWA2, LAPTM5, CCR8, RBM7, RASGRF1, ITGB1BP2, JAG1, ACKR5, TCERG1L, TPRX1, SPMIP7, KCNF1, DENND2B, HTR3C, UBQLNL, SCNN1G, SIRPG, ACSBG2, SLC12A3,
GJB6, FGF7, TAS2R19, ZNF556, GRPEL1, FAM120B, C15orf62, TMEM119, ELSPBP1, UBR1, ITGAM, MAB21L3, VXN, GGH, DCX
